# BRD-K32610195_BL-095_VCAP_24.0_h_10.0_um

Organism: Homo sapiens
Source: Harmonizome dataset LINCS L1000 CMAP Signatures of Differentially Expressed Genes for Small Molecules
Set type: small molecule perturbation
Association: gene-small molecule associations by differential expression of gene following small molecule perturbation
Measurement: gene expression by L1000 assay

Increased expression (92):
PDXK, ANKRD10, CDKN1A, INSIG1, SNAP23, NFKBIA, ORMDL2, MIR22HG, KLK2, SPDEF, DSP, FOXO4, CD47, RAB4A, NUCB2, FADS1, ANXA5, COPB2, RBP4, SOX9, IDI1, HERPUD1, CUX2, TMED10, ARMCX3,
TM9SF2, ELOVL5, DAG1, WIPI1, ATP6V0E1, ARFIP2, RPS6KA1, PDLIM5, NKX3-1, ABAT, SERINC5, SCD, ARF4, GLRX, DDIT4, MAPK6, CYP1B1, NPY, MAP7, RAB1A, ARCN1, CHI3L2, ELL2, SERPINA5, SLC26A2,
LAMC2, HEBP2, SC5D, PLA2G2A, SRP14, LGMN, SAT1, ACSL3, TXNIP, FKBP1B, WSB2, LDLR, C6orf62, ACLY, MAGED1, LPXN, SEC22B, SLC31A2, TIPARP, RAP1GAP, CREB3L1, SEC14L2, SERPINA1, SERPINA3, GOLT1B,
ADIPOR2, GFPT1, ETNK1, FN1, COBL, BASP1, IQGAP2, PRKCD, TF, XBP1, BIK, SYNE3, IRS2, 1060P11.3, SAR1B, MSMB, RCAN1

Decreased expression (123):
ADGRF5, ADISSP, ASS1, BIRC5, BOP1, BRCA1, BUB1, CAV1, CCDC85B, CCL5, CCNA2, CCNB2, CCND2, CCNE2, CDC25A, CDC25B, CDK1, CDK4, CDT1, CEACAM5, CEACAM6, CENPF, CENPU, CHEK2, CHST1,
CSE1L, CTSC, CXCL14, DEPTOR, DHFR, DLGAP5, DTL, ENPP2, ESPL1, EXOSC5, F12, FAM216A, FANCG, FANCI, FBL, FEN1, FJX1, FOXM1, GINS1, GINS2, GNG11, GPSM2, GUSBP11, HELLS, HLA-DQA1,
HLA-DQB1, HMGB2, HMMR, HOPX, IFI16, IGFBP3, IGFBP7, IGL, IMPDH2, KIF11, KIF15, KIF20A, KIF2C, LAMP5, LIG1, LMNB1, LY75, MAD2L1, MAN1A1, MCM2, MCM3, MCM4, MCM5, MCM6, MCM7,
MELK, MTHFD1, MYBL1, MYC, NAP1L1, NAV3, NDC80, NETO2, NKG7, NMU, NOP56, PA2G4, PABPC4, PBK, PCLAF, PCNA, PLAAT4, PLK2, PLS3, PRC1, PRKDC, PRR7, PSPH, PTGER4, PTTG1,
PUS7, RACGAP1, RFC3, RGS5, RPL22, RRM2, SPINK1, ST7, STMN1, TMEM97, TMPO, TOP2A, TP53, TPX2, TRIB1, TRIP13, TRIP6, TSPAN12, TTK, TYMS, UBE2C, WASF1, ZWINT
